Organism: Homo sapiens
Source: Enrichr library L1000 Kinase and GPCR Perturbations
Set type: genes differentially expressed after knockdown, knockout, mutation or overexpression of the named gene
Resource: https://clue.io/

Up-regulated or higher (300):
ADAM22 ADM2 AIRE ALPI ALX4 AMELX ANGPT4 APBA3 ARHGEF15 ASCL3 ASIP ASMT AVPR1A AXIN1 BAIAP2 BLCAP BRAF BTNL2 BTRC C22orf31 C3orf36 CA5B CACNA1F CACNG2 CARS1
CASP2 CASZ1 CBFA2T2 CBL CBLB CCDC40 CCDC51 CCDC92 CCKAR CCT8L2 CDH20 CDKL5 CDKN2A CDX4 CEACAM3 CELF1 CEP250 CGGBP1 CHRNA4 CHRNB4 CLEC1B COX5A CRTC1 CRYBA1 CSNK1E
CTNS CYP2A7P1 CYP2D6 DDR1-DT DDX51 DHX34 DIAPH2-AS1 DLGAP4 DNAH3 DOC2B DOCK9 DOT1L DTNB DYNC2I1 EFNA4 EFR3B EIF2B5 EMX1 EPB41L4A EPN2 ERC2-IT1 FAM153A FAM182B FAM215A FGF8
FOXE3 FOXJ3 FOXN3-AS2 FSCN2 GARNL3 GBX1 GCKR GDF11 GFRA3 GJD2 GP9 GPR173 GPR75 GRIK4 GRIK5 GRPR GTF2F1 GUCY2D HCG9 HES2 HHLA1 HIVEP3 HMGXB3 HNF4A HOXA6
HOXB8 HPS1 HR44 HTR1A HTRA2 HYAL4 IBA57 IFNA21 IL15RA INO80D INSL6 IQSEC1 IST1 ITGB3 KCNA6 KCNJ9 KCNQ3 KCNQ4 KDM2A KDM6B KIAA1654 KIF3B KLHL18 KNL1 KRT37
L3MBTL1 LCOR LGALS13 LGI2 LIMD1 LIMK1 LINC01558 LINC01587 LOC100129648 LOC100130331 LOC100131532 LOC100287483 LOC730227 LOC92249 LPAL2 LYPLA2P1 MAGEB3 MAP1A MAP2K7 MAP3K10 MAP3K11 MAP3K19 MAPK14 MAPK8 MASP2
MAST2 MAU2 MGAT5 MGRN1 MIER2 MINK1 MKRN3 MLLT10 MST1 MTNR1A MUSK MYH13 MYO1C N4BP1 N4BP2L2-IT2 NBR2 NCOA3 NCR2 NDOR1 NEUROD2 NEUROD4 NEUROD6 NFRKB NGLY1 NKTR
NPC1L1 NPY4R NR3C2 NR6A1 ONECUT1 OPRPN OR10C1 OR7E19P OTUB2 PACC1 PCDHB1 PCDHB17P PCDHGA1 PDGFRA PHAF1 PIP5K1C PITX3 PKM PODNL1 POLDIP3 POU4F3 PPP1R2C PPY PPY2P PRDM11
PRDM16 PRKAA1 PRKN PROP1 PRRX2 PSG2 PTGER1 PTPN21 PUM1 RAB6B RAP1GAP RASAL2 RCVRN RFX1 RFX3 RGR RIMS1 RNF40 RPL18 RPL35A RPS16 RSL24D1 RUNX1T1 RXFP3 S100A5
SAG SCIN SCN10A SCTR SGCD SH2D3A SHC3 SIM2 SIX2 SLC24A2 SLC25A16 SLC39A9 SLC41A3 SMARCA4 SMG6 SNX13 SNX29P2 SNX6 SOX13 SPATA1 SPINT3 SPR SPTAN1 SPTBN5 SQSTM1
SRD5A3 SSX7 ST8SIA2 STAG3L1 STRN3 TAOK1 TAPT1 TAX1BP1 TBL1Y TBR1 TCF20 TCP1 TCP10L TEDAR TEX13B TMEM143 TMSB10 TNFSF12 TNK1 TNR TOPBP1 TP53AIP1 TRBV10-2 TREML2 TREX2
TRPV1 TSC1 TSSK1B TTC22 TTLL5 TUB TUBA8 UTF1 VAC14 VENTXP1 WNT6 XKR8 XYLB YTHDC1 ZBTB22 ZBTB40 ZC3H7B ZFHX2 ZNF335 ZNF471 ZNF586 ZNF710 ZNF771 ZNF79 ZPR1P1

Down-regulated or lower (300):
CDK10, CIB2, RPL13A, DERA, B4GALT7, MED21, CSTF2T, ERBB2, DLC1, CCDC82, NUP188, TSPY1, PRKACG, PDE6B, NAGLU, KRT32, ARHGAP1, CDC25C, MRPS11, NT5M, ULK2, PRPF31, UBE3B, UBAC1, RPS3,
ANO2, INVS, COLEC10, B3GAT1, UPK3A, EXO1, RXRB, PIN1, HTR6, C2CD5, MTSS1, LIM2, PIGN, ACP2, PIN1P1, RPS12, OR2B6, CEP63, STARD3, ORMDL2, STAMBPL1, MNAT1, CDH6, PPP2R5A, OR2F1,
TIMM9, PLAA, HMGB1, BORA, TUBGCP5, CYLC1, IMPACT, KIAA0319, SMIM8, H4C1, NUP85, RAVER2, MAGEA8, OSBPL11, TRMT1, PPM1G, DTWD1, ZFY, PRKACA, ATP6V0A2, EEF1G, DCT, MS4A5, BIRC5, SLC25A11,
CORO7, VDAC1, SLC19A4P, BMP8B, E2F1, LIN7B, KIF2C, FXN, PCBD1, ABCD2, CDC20, NOX3, TRMU, BLVRA, RFWD3, S100A13, URB1, ZNF318, CHEK2, SLC29A1, FBXO22, SLC35B1, CAMK4, DR1, RPL41,
NKX2-5, ERAP1, RPS13, DZIP1, PSME3IP1, NSL1, KDM8, C14orf93, KIF20B, ALKBH4, H4C2, DELE1, ARL2, ZNF780B, TSN, PIGQ, RPS29, ADCK2, ITIH5, CDK2, OR3A2, MAN1A2, RIOX1, MCF2L2, SMARCC2,
PGRMC2, BUB1, MSH3, HTR7P1, LGALS2, BCKDHB, DCTD, CMC4, DGUOK, ZIC4, SMC4, RNPS1, GINS2, TBCE, POLE, UTP18, AP4E1, TADA2A, SLC9A5, INF2, DCLK2, CCDC28B, ZNF839, WNT8B, UBA2,
POLR2I, HIRIP3, VRK1, EXOSC2, NAGA, ZMYM6, HRH3, RBM34, KLHL35, HS3ST3B1, TIMP1, HAT1, IL3, XCR1, FANCA, ATP5PB, CDC45, RPS10, MOGAT2, ZFYVE16, PBOV1, CD58, DDB2, HJURP, METTL5,
AGK, PDE4A, CCDC33, TNPO2, C2orf68, TRPV5, NUP93, GRIN2B, MGAT2, ZNF280B, ALLC, UBE2I, RRH, RECQL4, SIVA1, TIMELESS, GIPR, TMEM80, AGO2, PHLPP2, PSMD9, EPM2A, ADAMTS7, ATG5, RANBP1,
LOC81691, FTSJ3, ANKMY1, SSBP2, EEF1E1, RPS18, GRM1, CD36, MBOAT7, CINP, ZNF484, BLZF1, NIN, HRH4, NXT1, CCL22, NSUN7, SLC67A2, CSTF1, CDK1, MCM2, PDIA2, SEPTIN8, TBX21, DDX28,
RPL39L, EEF1A1, OR2J2, BRCA1, PIGV, NDUFAF5, ORC3, GNAS, RPS4X, TFCP2, RANBP3, KIAA0408, UBE2C, RBM12, TWF2, MGAT4C, CPSF6, KRT83, BRD7P3, RPS6, SUV39H1, SARDH, DCTN2, FASLG, MAML3,
CST8, LARP7, RPL23A, PRMT8, KLK15, SIK2, PDHX, MSH6, CABP2, C13ORF41, H4C6, RPL24, RTCB, H2AC16, TRPC7, URB2, TRBC1, RPS15, RPS24, MRPL40, KLHDC4, CLSPN, TAS2R8, ZBTB14, MRPS16,
CCIN, TXNDC9, NOVA1, RPS3A, ASF1B, IGH, NIPSNAP3B, ITFG2, TOP3A, NOL10, RPL9, SAMSN1, TEDC2, SRD5A2, PTPRJ, GPC5, RPL30, METTL22, GINS3, SIRT5, GPR135, XRCC3, PKNOX2, MAPK11, AAAS

Gene set: ERBB2 knockdown 96h PC3
